Organism: Homo sapiens
Source: Harmonizome dataset Tahoe Therapeutics Tahoe 100M Perturbation Atlas
Set type: drug perturbation
Association: gene-drug perturbation associations by differential expression of gene following drug perturbation
Measurement: gene expression by RNA-seq

Increased expression (100):
HSP90AA1 THSD4 ROBO2 VIM DYNC1H1 LDHA FTH1 DOCK4 CMIP BICC1 RAD51B FLNB MAML3 IGFBP3 CYP1B1 KLF6 MTHFD1L TRIO FMNL2 EFNA5 SRGAP1 ERO1A PITPNC1 SUPT3H UBASH3B
SHANK2 UTRN SAMD4A IGF2 CAVIN1 KCNMA1 AGAP1 PYGL ARHGEF28 NQO1 TTC28 EXT1 ANXA2 PTPRM PTK2 ASAP1 NEBL GLIS3 ZNF804A KCNQ5 SLC4A7 NF1 INPP4B THBS1 EGFR
TPM4 AK1 PRR16 VDAC1 HMGA2 MAP3K5 KLF7 RERE ZFHX3 SLC25A37 SMURF2 CXCL8 DST SEMA3A GPRC5A SBF2 NAV3 PTPRJ OSMR AHNAK EIF4G3 SH3KBP1 RPS4X DCLK2 NHS
RAB7A GSK3B ZC3HAV1 IMMP2L CITED2 ARHGAP26 BABAM2 KYNU SIPA1L1 VCL ITSN2 KMT2C CUX1 PSD3 CSGALNACT1 RPL35A CTBP2 PCED1B SLC35F3 PTPN14 RAB31 BCAR3 TNFAIP8 RASSF8 ASAP2

Decreased expression (100):
PM20D1, GRAMD1B, TM4SF1, RPS2, RPL19, PDE4D, RTN4, ITGB1, LANCL1, PTP4A1, FTL, HSP90AB1, DENND4A, EIF1, TPM3, KIF5B, GAPDH, POTEF, NR4A2, ZFAND3, YWHAZ, HSPA8, MAP1LC3B, NPM1, MT2A,
PTMA, DSCAM, KTN1, AKAP12, RPS12, RBM39, PFDN2, RPL4, RPS25, BCLAF1, RPL7, EIF3H, AP2B1, SLC2A3, ARIH1, MATR3, SLC38A1, MIS18BP1, HSP90B1, CYP24A1, UBR5, RPLP1, YBX3, HNRNPA2B1, RPL3,
PAPOLA, KHDC4, BTAF1, PSMD14, RAD21, CLTC, HNRNPU, STAM, CCL5, NAMPT, GOLT1B, HSPA5, SPAG9, ACTR2, MARK3, CTNNB1, ZNF207, BRD2, SETD5, TPD52, UBE2D3, CCNL1, ZNF292, UPP1, PABPC1,
GLS2, EIF4A1, WWOX, ERRFI1, IER3, TFG, NFKBIA, SEMA3C, UBC, PKM, MSN, ATP5F1B, RHEB, CAMTA1, QKI, RYBP, JAK1, CFLAR, ARID1B, KMT2E, SRRM1, RPL5, MRTFA, BUB3, HBS1L

Gene set: Apalutamide_NCI-H2030
Apalutamide perturbation in NCI-H2030 cell line (Tahoe Therapeutics)
